Organism: Homo sapiens
Source: Harmonizome dataset DeepCoverMOA Drug Mechanisms of Action
Set type: drug perturbation
Association: gene-small molecule associations by differential expression of gene following small molecule perturbation
Measurement: protein expression by mass spectrometry

High expression (100):
- KMT2B (lysine methyltransferase 2B)
- GREB1 (growth regulating estrogen receptor binding 1)
- ANK2 (ankyrin 2)
- CES3 (carboxylesterase 3)
- DZIP3 (DAZ interacting zinc finger protein 3)
- ZNF746 (zinc finger protein 746)
- ZNF776 (zinc finger protein 776)
- ALPK3 (alpha kinase 3)
- B3GLCT (beta 3-glucosyltransferase)
- FANCL (FA complementation group L)
- IFITM3 (interferon induced transmembrane protein 3)
- ZG16B (zymogen granule protein 16B)
- SYTL4 (synaptotagmin like 4)
- STK16 (serine/threonine kinase 16)
- MAGEA6 (MAGE family member A6)
- GAS2L3 (growth arrest specific 2 like 3)
- SP4 (Sp4 transcription factor)
- TLCD4 (TLC domain containing 4)
- MGAT5 (alpha-1,6-mannosylglycoprotein 6-beta-N-acetylglucosaminyltransferase)
- NR3C1 (nuclear receptor subfamily 3 group C member 1)
- ASF1B (anti-silencing function 1B histone chaperone)
- DIPK2A (divergent protein kinase domain 2A)
- THAP9 (THAP domain containing 9)
- COMMD9 (COMM domain containing 9)
- CDC25B (cell division cycle 25B)
- ZNF268 (zinc finger protein 268)
- FBXO33 (F-box protein 33)
- GALK2 (galactokinase 2)
- KIFC3 (kinesin family member C3)
- OTUD7B (OTU deubiquitinase 7B)
- E2F2 (E2F transcription factor 2)
- ILRUN (inflammation and lipid regulator with UBA-like and NBR1-like domains)
- PIP5K1C (phosphatidylinositol-4-phosphate 5-kinase type 1 gamma)
- RIMOC1 (RAB7A interacting MON1-CCZ1 complex subunit 1)
- ASAP3 (ArfGAP with SH3 domain, ankyrin repeat and PH domain 3)
- KLHL2 (kelch like family member 2)
- THSD4 (thrombospondin type 1 domain containing 4)
- PLGRKT (plasminogen receptor with a C-terminal lysine)
- WDR25 (WD repeat domain 25)
- DENND5B (DENN domain containing 5B)
- OIP5 (Opa interacting protein 5)
- TRIM37 (tripartite motif containing 37)
- CDK18 (cyclin dependent kinase 18)
- CYP24A1 (cytochrome P450 family 24 subfamily A member 1)
- OTUD3 (OTU deubiquitinase 3)
- DEPDC1 (DEP domain containing 1)
- HLA-F (major histocompatibility complex, class I, F)
- ALG8 (ALG8 alpha-1,3-glucosyltransferase)
- CEPT1 (choline/ethanolamine phosphotransferase 1)
- GIGYF1 (GRB10 interacting GYF protein 1)
- PEX13 (peroxisomal biogenesis factor 13)
- EHF (ETS homologous factor)
- SLC25A33 (solute carrier family 25 member 33)
- SLC26A2 (solute carrier family 26 member 2)
- RSPRY1 (ring finger and SPRY domain containing 1)
- PAQR4 (progestin and adipoQ receptor family member 4)
- TBPL1 (TATA-box binding protein like 1)
- MICU2 (mitochondrial calcium uptake 2)
- USP38 (ubiquitin specific peptidase 38)
- ADISSP (adipose secreted signaling protein)
- POLR2K (RNA polymerase II, I and III subunit K)
- ATG13 (autophagy related 13)
- SEMA4D (semaphorin 4D)
- NEIL3 (nei like DNA glycosylase 3)
- MBD4 (methyl-CpG binding domain 4, DNA glycosylase)
- TRAPPC1 (trafficking protein particle complex subunit 1)
- MT-ATP6 (mitochondrially encoded ATP synthase 6)
- ADGRG6 (adhesion G protein-coupled receptor G6)
- ZNF395 (zinc finger protein 395)
- SMARCD3 (SWI/SNF related BAF chromatin remodeling complex subunit D3)
- GET1 (guided entry of tail-anchored proteins factor 1)
- FAM162A (family with sequence similarity 162 member A)
- PRKRIP1 (PRKR interacting protein 1)
- SPRTN (SprT-like N-terminal domain)
- RREB1 (ras responsive element binding protein 1)
- DHRS1 (dehydrogenase/reductase 1)
- RNF168 (ring finger protein 168)
- SERPINC1 (serpin family C member 1)
- INPP5A (inositol polyphosphate-5-phosphatase A)
- MYZAP (myocardial zonula adherens protein)
- ANKRD26 (ankyrin repeat domain 26)
- GALNT11 (polypeptide N-acetylgalactosaminyltransferase 11)
- LIPA (lipase A, lysosomal acid type)
- SP2 (Sp2 transcription factor)
- MYH7 (myosin heavy chain 7)
- CENATAC (centrosomal AT-AC splicing factor)
- ABHD3 (abhydrolase domain containing 3, phospholipase)
- TINF2 (TERF1 interacting nuclear factor 2)
- NHEJ1 (non-homologous end joining factor 1)
- LDLRAP1 (low density lipoprotein receptor adaptor protein 1)
- ZNF714 (zinc finger protein 714)
- CDK3 (cyclin dependent kinase 3)
- SCAPER (S-phase cyclin A associated protein in the ER)
- JMJD8 (jumonji domain containing 8)
- EXTL2 (exostosin like glycosyltransferase 2)
- TMEM128 (transmembrane protein 128)
- MAGEF1 (MAGE family member F1)
- MOB3A (MOB kinase activator 3A)
- EPHB2 (EPH receptor B2)
- BRSK1 (BR serine/threonine kinase 1)

Low expression (99):
- RPP25 (ribonuclease P/MRP subunit p25)
- CDC37 (cell division cycle 37, HSP90 cochaperone)
- ACTB (actin beta)
- VPS54 (VPS54 subunit of GARP complex)
- REV3L (REV3 like, DNA directed polymerase zeta catalytic subunit)
- ACTBL2 (actin beta like 2)
- SESN2 (sestrin 2)
- PABPN1 (poly(A) binding protein nuclear 1)
- TSTD1 (thiosulfate sulfurtransferase like domain containing 1)
- CSTF2 (cleavage stimulation factor subunit 2)
- TEAD3 (TEA domain transcription factor 3)
- KLHL42 (kelch like family member 42)
- HMGN4 (high mobility group nucleosomal binding domain 4)
- FADS1 (fatty acid desaturase 1)
- UBXN8 (UBX domain protein 8)
- SLC25A37 (solute carrier family 25 member 37)
- TIMM9 (translocase of inner mitochondrial membrane 9)
- PIP (prolactin induced protein)
- PHACTR2 (phosphatase and actin regulator 2)
- SLC6A6 (solute carrier family 6 member 6)
- EIF2B4 (eukaryotic translation initiation factor 2B subunit delta)
- JMJD4 (jumonji domain containing 4)
- MACIR (macrophage immunometabolism regulator)
- XYLB (xylulokinase)
- DES (desmin)
- EPB41L4B (erythrocyte membrane protein band 4.1 like 4B)
- XDH (xanthine dehydrogenase)
- RPL15 (ribosomal protein L15)
- RSL24D1 (ribosomal L24 domain containing 1)
- ERICH5 (glutamate rich 5)
- CMC1 (C-X9-C motif containing 1)
- PLEKHN1 (pleckstrin homology domain containing N1)
- FGD1 (FYVE, RhoGEF and PH domain containing 1)
- SUMO2 (small ubiquitin like modifier 2)
- PTTG1IP (PTTG1 interacting protein)
- ZNF749 (zinc finger protein 749)
- PLEC (plectin)
- SLC9A1 (solute carrier family 9 member A1)
- SIRT2 (sirtuin 2)
- RBMXL2 (RBMX like 2)
- TMEM237 (transmembrane protein 237)
- EEPD1 (endonuclease/exonuclease/phosphatase family domain containing 1)
- PRR3 (proline rich 3)
- SFN (stratifin)
- NOP53 (NOP53 ribosome biogenesis factor)
- VAPA (VAMP associated protein A)
- RAP1GAP2 (RAP1 GTPase activating protein 2)
- OTC (ornithine transcarbamylase)
- HSPA1L (heat shock protein family A (Hsp70) member 1 like)
- FIG4 (FIG4 phosphoinositide 5-phosphatase)
- EIF1AX (eukaryotic translation initiation factor 1A X-linked)
- EIF2AK3 (eukaryotic translation initiation factor 2 alpha kinase 3)
- BNIP2 (BCL2 interacting protein 2)
- HGH1 (HGH1 cochaperone)
- ZYX (zyxin)
- CCAR2 (cell cycle and apoptosis regulator 2)
- RCE1 (Ras converting CAAX endopeptidase 1)
- JPT1 (Jupiter microtubule associated homolog 1)
- FBXO42 (F-box protein 42)
- CCSER1 (coiled-coil serine rich protein 1)
- ARAP2 (ArfGAP with RhoGAP domain, ankyrin repeat and PH domain 2)
- PIP5K1A (phosphatidylinositol-4-phosphate 5-kinase type 1 alpha)
- MNX1 (motor neuron and pancreas homeobox 1)
- RBX1 (ring-box 1)
- TARDBP (TAR DNA binding protein)
- NDUFB9 (NADH:ubiquinone oxidoreductase subunit B9)
- ZBTB39 (zinc finger and BTB domain containing 39)
- EIF4E (eukaryotic translation initiation factor 4E)
- PKM (pyruvate kinase M1/2)
- GALT (galactose-1-phosphate uridylyltransferase)
- ICAM5 (intercellular adhesion molecule 5)
- S100A14 (S100 calcium binding protein A14)
- UBL7 (ubiquitin like 7)
- MOB2 (MOB kinase activator 2)
- NOL3 (nucleolar protein 3)
- RAB30 (RAB30, member RAS oncogene family)
- ACTMAP (actin maturation protease)
- PFDN4 (prefoldin subunit 4)
- FRS2 (fibroblast growth factor receptor substrate 2)
- YBX1 (Y-box binding protein 1)
- DNPH1 (2'-deoxynucleoside 5'-phosphate N-hydrolase 1)
- FTL (ferritin light chain)
- SPATA13 (spermatogenesis associated 13)
- ACP1 (acid phosphatase 1)
- HMGXB3 (HMG-box containing 3)
- CSRP1 (cysteine and glycine rich protein 1)
- TNFRSF10A (TNF receptor superfamily member 10a)
- S100A10 (S100 calcium binding protein A10)
- PDE4B (phosphodiesterase 4B)
- UPF3A (UPF3A regulator of nonsense mediated mRNA decay)
- ATP5MF (ATP synthase membrane subunit f)
- TMEM41B (transmembrane protein 41B)
- PDGFC (platelet derived growth factor C)
- NIPA2 (NIPA magnesium transporter 2)
- FOSL1 (FOS like 1, AP-1 transcription factor subunit)
- CSNK1A1 (casein kinase 1 alpha 1)
- TPM4 (tropomyosin 4)
- TRIM35 (tripartite motif containing 35)
- EEF1AKMT4-ECE2 (EEF1AKMT4-ECE2 readthrough)

Set: Compound-1a
Link: https://pubchem.ncbi.nlm.nih.gov/compound/139169018
